Organism: Homo sapiens
Source: Harmonizome dataset Tahoe Therapeutics Tahoe 100M Perturbation Atlas
Set type: drug perturbation
Association: gene-drug perturbation associations by differential expression of gene following drug perturbation
Measurement: gene expression by RNA-seq

Increased expression (100):
RAD21, MYH9, PGK1, SLC2A1, PRELID2, FAM13A, MUC5AC, ZMYM2, RPL4, EEF2, NFE2L1, SRRM2, MKI67, ANKRD11, HMGB2, ATP1B1, YWHAZ, ZNF292, MXI1, SPTBN1, RPS12, HSP90AB1, KRT8, KMT2C, HNRNPA2B1,
PLOD2, RPL23, PPP1R15A, PNISR, TOP2A, KDM3A, RAD23B, LGR4, HNRNPA1, FHIP1A, PIAS1, SUZ12, NFIA, HOXB6, PTPRF, KIF5B, ARGLU1, SCD, ITGB1, CENPF, LAMB3, PDS5B, NUP58, SREK1, NCKAP1,
CALR, SET, HELZ, ITPR3, EPCAM, CD46, SEPTIN2, EIF3H, SF3B1, HNRNPR, UBA6, PLEKHA7, RPL37A, ARL6IP1, TPR, RPN1, PATL1, YBX1, TAF15, HOXB3, CTDSPL2, AFTPH, CYP3A5, HSP90AA1, KPNA1,
GBE1, AKAP9, CSNK1A1, NAP1L1, NPTN, EREG, CENPE, EIF2S2, HNRNPD, CTNND1, SRSF11, HDGF, FNDC3B, ERO1A, RAB6A, PLEC, SORL1, KDM6A, LNX2, PTPRH, ANP32A, KMT2E, GNAS, MAPK14, UBR4

Decreased expression (100):
GAPDH, TXNRD1, FTL, RPS6, TJP1, NDRG1, TPT1, GCLC, LMO7, PATJ, CD55, ZSWIM6, GMDS, EGR1, RPL21, GOLGB1, UBC, ADARB1, HSP90B1, SLC12A2, EPS8, TNFRSF21, MYH14, MYO1E, FOSB,
EXT1, TRAPPC9, FTH1, PTPRK, EIF4G2, DNAJC3, NFKBIZ, EIF4G3, CD2AP, HM13, BCL2L1, EZR, KRT20, ASH1L, POTEF, ANKHD1, RND3, RPS13, VMP1, RPS5, SMAD3, WASF2, RHEB, RTN3, TMC5,
IRF1, NSMCE2, RPS11, PABPC1, PPARD, PPIB, ASTN2, ITPKC, EXPH5, RAB10, ERN1, CANX, RPS16, UGDH, NTN4, P4HB, EPB41L5, SLC9D1, RRBP1, DSTN, GSK3B, AHNAK, ST3GAL1, SLC7A11, ERRFI1,
PDLIM5, RPL28, ZFP36, PGCKA1, IMMP2L, IARS1, RPS25, MACC1, RPLP0, TRIB1, MAP1LC3B, ZBTB20, CBL, TRAM1, SERPINA1, MAGT1, HMGCS1, CPEB4, CTBP2, SGMS2, WWC1, CCNI, CLINT1, ANXA11, EEF1A1

Gene list: Flumatinib (mesylate)_HT-29
Flumatinib (mesylate) perturbation in HT-29 cell line (Tahoe Therapeutics)
